Organism: Mus musculus
Source: KEA3, kinase perturbations GEO library
Content: genes that change after a single kinase is perturbed (GEO study)

Genes (277):
Fbxo5 Hsp90ab1 Trip13 Nae1 Ppa1 Pgk1 Cct5 Ifi47 Pbk Atp5f1a Ppp1ca Pgam1 Ruvbl1 Hmgn2-ps1 Gemin6 Dut Pno1 Nucleolin Rrm1 Gm17748 Rcl1 Stmn1 Kpna2 Srsf1 Crabp2
Hnrnpdl Snrpa1 Actb Mak16 Nup37 Gpr171 Mthfd1 Ppia Ruvbl2 Nup85 LOC100503055 Eif2b1 Timm8a1 Gbp6 Fabp5 Brix1 P4hb Atp5f1b Ncapd2 Ccng1 Ldha Gtf2e2 Tmem126a Gm6756 Exoc2
Ddias Hpf1 Hat1 Zfas1 Pole Nme2 Magohb Rrm2 Rabggtb Gm2223 Ezr Gbp2 Acot10 Rps27l Rars1 Acot9 Hnrnpf GM3601 Hspd1 Fen1 Rbmxl1 Mcm4 Mad2l1 Shcbp1 Lyar
Irf8 Grpel1 Xist Cd8b1 Psma2 Nup107 Hmgn1 Ssrp1 Mrpl42 3000002C10Rik Ezh2 Clptm1l Ddx39a Slc25a5 Ddt Sfr1 Asf1b Dek Npm1 Cdk4 Fignl1 Timm23 Uhrf1 Ifng Tubb5
Psmd14 Prelid3b Snhg6 Rpl31-ps17 Lsm8 Rfc4 Gm5643 Rilpl2 Hmgb2 Pclaf Cd6 Cdca8 Igtp Erh A130040M12Rik Mcm3 H2ac23 Lig1 Rgs1 Ndufa9 Hk2 Slfnlnc Hnrnpab Ppid Rpl10
Phf5a Dnajc9 Snrpb Cdkn1a Ccr7 Psmd6 Lrrc40 Mcm5 Oxct1 Ncapg2 Utp4 Ero1a Srm Hmgb1l Tex30 Eef1e1 Mcm7 Polr2b Pmpcb Ddx3x Hspa14 Nap1l1 Tfdp1 Ybx3 Ddx1
Cdk1 Pim2 Snu13 Psmb7 Magoh Pkm Orc6 Actg1 Plrg1 Irf4 Ccna2 Slbp Eno1b Dctpp1 Psat1 Dis3 Rab5if Tfrc Dck Aurkb Gm2710 Morf4l2 Tcp1 H4c3 Spry1
Zfp52 Gzmb Ubb-ps Eif3d Tpi1 Sdhd Dapl1 Gm10709 Eif3m 1110004F10Rik C1qbp Selenoh Psmd12 Tdg Ahcy Aifm1 Ranbp1 BC094435 Timm17a Eif5a Rad51 Ccne2 Oaz1-ps Hnrnpa1 Serpine2
Atp5f1c Mcm2 Ect2 Ctps1 Uba2 Tyms Nedd8 Pttg1 Usp1 Cdca5 Eif2s3x Ddit4 Cct8 Gm2606 Cct7 Pbdc1 Cdc6 Dpy30 Gmnn Rrp15 Nsun2 Prmt5 ADSS Rpa1 Adsl
Cd8a Mcm6 Gm8225 Ccl3 Oat Gars1 Snhg3 Kars1 Ncaph Fkbp3 Cdt1 Cct6a Nhp2 Cd200 Mki67 Dhx15 Cetn3 Hprt1 Slc25a4 Rfc5 Arhgdia Got1 Cct2 Zmat3 Msh6
Rps2 Top2a Bccip Tipin Gm16374 Fbl Rpa2 Cse1l Uqcrfs1 Rpl14-ps1 Naa20 LOC381765 Btla Actn1 Cyc1 Prim1 Prpf8 Gcsh Gm8096 Eed Gapdh Pcna Rplp0 Cks2 Gm12508
Phgdh Mif

Set: ITK KNOCKOUT MOUSE GSE12465 SAMPLE 1995
